TGFBR1 STIMULATION OF GENE PRODUCT MOUSE GSE2558 SAMPLE 3110
Mus musculus, KEA3, kinase perturbations GEO library

Content: genes that change after a single kinase is perturbed (GEO study)

Genes (286):
Trappc2b Zfas1 Ccdc198 1700123O20Rik Arln Atp5mj 2310022B05Rik 2610524H06Rik Abcc4 Abhd14b Abhd4 Acaa2 Acadm Acat2 Aco2 Acot13 Acsl5 Agt Alad Aldh3b1 Aldh9a1 Aldoc Alkbh7 Amdhd2 Amotl2
Anapc13 Aqp1 Arhgap24 Arpc3 Asah1 Atp1b1 Atp5f1a Atp5f1b Atp5f1e Atp5mc3 Atp5me Atp5mf Atp5mk Atp5pb Atp5pd Atp5pf Atp5po Atp6v1f Atraid Avpi1 B2m Bcam Bdh2 Bex3 Brk1
Cbr1 Cbr2 Cbx6 Ccna2 Cd82 Cdh16 Chchd10 Coa3 Cox4i1 Cox5b Cox6b1 Cox6c Cox7a2 Cox7a2l Cox8a Coxfa4 Cryab Cryz Csde1 Csf1r Cstf2t Ctsa Cuta Cyba Cyp4b1
Gatd3a Dag1 Dbi Ddt Dek Dhcr7 Dynlt1a Eci1 Emp3 Enpep Enpp5 Ephx1 Etfb Evc Ezr Fdps Fis1 Fth1 Gaa Gabarap Gabarapl1 Gapdh Gga2 Glmp Gltp
Glud1 Gm10268 Gm12191 Gm12481 H3f5 Gm13430 Gm4076 Gm6788 Gm8203 Gpx4 Grhpr Grina Grn Gstm1 Gstm2 Gstm5 Gstp1 Gstt1 H1f0 H2-K1 H2az1 Hadh Haus4 Hcfc1r1 Higd2a
Hint2 Hmgcs1 Id1 Id3 Idh1 Idi1 Ifit3 Ifitm2 Insig1 Jtb Kdelr1 Lamtor1 Laptm4a Laptm4b Lgals9 Lig1 Llgl2 LOC100503721 LOC100504949 Mat2b Mcm7 Mela Tmt1a Tmt1a2 Mettl9
Mfsd1 Mien1 Mknk2 Mpc2 Mpv17 Mrfap1 Mrpl14 Mrpl18 Mrpl27 Mrps21 Mrps34 Msmo1 Msrb1 MARC2 Mxi1 Naa38 Naxe Ndufa1 Ndufa13 Ndufa2 Ndufa3 Ndufa5 Ndufa6 Ndufa8 Ndufb10
Ndufb11 Ndufb5 Ndufb8 Ndufb9 Ndufc1 Ndufs2 Ndufs3 Ndufs7 Ndufv2 Ndufv3 Neurl1b Nid2 Nme3 Ca2 Nudt16l1 Nudt22 Nudt3 Oat Oaz1-ps Ost4 Pam16 Pcbd1 Pcna Pcolce Pdxk
Pdzk1ip1 Pfkm Pfn2 Phpt1 Pigp Gpi1 Plin3 Pltp Plxnb2 Polr2k Ppia Ppp1cc Prkaca Psap Psmb8 Ptgds Qdpr Rap1gap Rasl11b Rida Rnaset2a Rnf167 Romo1 Rpa3 Rpl17
Rpl22l1 Rpl34 Rpl35a Rpl36a Rps12 Rps17 Rps24 Rps27a Rps27rt Rps28 S100a1 S100a13 Scamp3 Scpep1 Sec61g Selenbp1 Septin4 Slc25a11 Slc37a4 Slirp Smagp Snhg6 Snhg8 Sord Sptan1
Sqle Srp9 Stmn1 Stub1 Sult1c2 Swi5 Syce2 Tceal9 Tcf19 Tcn2 Tecr Tgfbr3 Timm8b Tinagl1 Tle5 Tm7sf2 Tma7 Tmbim6 Tmem176b Tmem223 Tmem256 Tmem37 Tmx2 Tomm6 Tpi1
Trappc2l Tuba1b Txnip Uap1l1 Ufc1 Uqcr10 Uqcrh Utp3 Vac14 Vkorc1 Vps28
